# BRD-A06352418_TERFENADINE_MCF7_24.0_h_10.0_um

Organism: Homo sapiens
Source: Harmonizome dataset LINCS L1000 CMAP Signatures of Differentially Expressed Genes for Small Molecules
Set type: small molecule perturbation
Association: gene-small molecule associations by differential expression of gene following small molecule perturbation
Measurement: gene expression by L1000 assay

Increased expression (110):
- 1060P11.3
- ADM (adrenomedullin)
- APOLD1 (apolipoprotein L domain containing 1)
- AQP3 (aquaporin 3 (Gill blood group))
- ARHGEF2 (Rho/Rac guanine nucleotide exchange factor 2)
- ASNS (asparagine synthetase (glutamine-hydrolyzing))
- ATF4 (activating transcription factor 4)
- BNIP3L (BCL2 interacting protein 3 like)
- BTG1 (BTG anti-proliferation factor 1)
- CCN1 (cellular communication network factor 1)
- CD55 (CD55 molecule (Cromer blood group))
- CDK5RAP3 (CDK5 regulatory subunit associated protein 3)
- CDKN1A (cyclin dependent kinase inhibitor 1A)
- CEACAM6 (CEA cell adhesion molecule 6)
- CEP57 (centrosomal protein 57)
- CFB (complement factor B)
- CHAC1 (ChaC glutathione specific gamma-glutamylcyclotransferase 1)
- COMP (cartilage oligomeric matrix protein)
- CST1 (cystatin SN)
- CTH (cystathionine gamma-lyase)
- CXCR4 (C-X-C motif chemokine receptor 4)
- CYP1B1 (cytochrome P450 family 1 subfamily B member 1)
- CYP51A1 (cytochrome P450 family 51 subfamily A member 1)
- DCLK1 (doublecortin like kinase 1)
- DDIT3 (DNA damage inducible transcript 3)
- DDIT4 (DNA damage inducible transcript 4)
- DHCR24 (24-dehydrocholesterol reductase)
- DNAJB9 (DnaJ heat shock protein family (Hsp40) member B9)
- DNAJC12 (DnaJ heat shock protein family (Hsp40) member C12)
- DUSP1 (dual specificity phosphatase 1)
- DUSP4 (dual specificity phosphatase 4)
- DUSP5 (dual specificity phosphatase 5)
- DUSP6 (dual specificity phosphatase 6)
- EDEM1 (ER degradation enhancing alpha-mannosidase like protein 1)
- EPHX1 (epoxide hydrolase 1)
- EPYC (epiphycan)
- ETS2 (ETS proto-oncogene 2, transcription factor)
- FADS1 (fatty acid desaturase 1)
- FADS2 (fatty acid desaturase 2)
- FDPS (farnesyl diphosphate synthase)
- FKBP11 (FKBP prolyl isomerase 11)
- FOXO3 (forkhead box O3)
- GADD45A (growth arrest and DNA damage inducible alpha)
- GAS1 (growth arrest specific 1)
- GLRX (glutaredoxin)
- GUSBP11 (GUSB pseudogene 11)
- H1-0 (H1.0 linker histone)
- H2BC21 (H2B clustered histone 21)
- H3-3B (H3.3 histone B)
- HERPUD1 (homocysteine inducible ER protein with ubiquitin like domain 1)
- HES1 (hes family bHLH transcription factor 1)
- HMGCR (3-hydroxy-3-methylglutaryl-CoA reductase)
- HMGCS1 (3-hydroxy-3-methylglutaryl-CoA synthase 1)
- HMOX1 (heme oxygenase 1)
- HSPA13 (heat shock protein family A (Hsp70) member 13)
- HSPA6 (heat shock protein family A (Hsp70) member 6)
- IDO1 (indoleamine 2,3-dioxygenase 1)
- IER3 (immediate early response 3)
- IFITM1 (interferon induced transmembrane protein 1)
- INHBA (inhibin subunit beta A)
- INSIG1 (insulin induced gene 1)
- INSR (insulin receptor)
- JUN (Jun proto-oncogene, AP-1 transcription factor subunit)
- KCNJ2 (potassium inwardly rectifying channel subfamily J member 2)
- LDLR (low density lipoprotein receptor)
- LOC100272216
- LRRC15 (leucine rich repeat containing 15)
- MAP1LC3B (microtubule associated protein 1 light chain 3 beta)
- MFAP2 (microfibril associated protein 2)
- MSMO1 (methylsterol monooxygenase 1)
- NEU1 (neuraminidase 1)
- NFKBIA (NFKB inhibitor alpha)
- NOTCH3 (notch receptor 3)
- NR4A1 (nuclear receptor subfamily 4 group A member 1)
- NR4A2 (nuclear receptor subfamily 4 group A member 2)
- NR4A3 (nuclear receptor subfamily 4 group A member 3)
- NUCB2 (nucleobindin 2)
- NUPR1 (nuclear protein 1, transcriptional regulator)
- PDLIM5 (PDZ and LIM domain 5)
- PLK2 (polo like kinase 2)
- PNRC1 (proline rich nuclear receptor coactivator 1)
- PRSS8 (serine protease 8)
- RAP1GAP (RAP1 GTPase activating protein)
- SCD (stearoyl-CoA desaturase)
- SERPINA1 (serpin family A member 1)
- SEZ6L2 (seizure related 6 homolog like 2)
- SFRP4 (secreted frizzled related protein 4)
- SLC12A2 (solute carrier family 12 member 2)
- SLC2A3 (solute carrier family 2 member 3)
- SORBS2 (sorbin and SH3 domain containing 2)
- SQLE (squalene epoxidase)
- ST6GALNAC5 (ST6 N-acetylgalactosaminide alpha-2,6-sialyltransferase 5)
- STC1 (stanniocalcin 1)
- STC2 (stanniocalcin 2)
- TFPI2 (tissue factor pathway inhibitor 2)
- TRIM2 (tripartite motif containing 2)
- TSC22D1 (TSC22 domain family member 1)
- TTC3 (tetratricopeptide repeat domain 3)
- TXNIP (thioredoxin interacting protein)
- VAMP1 (vesicle associated membrane protein 1)
- VEGFA (vascular endothelial growth factor A)
- WBP2 (WW domain binding protein 2)
- WDR45 (WD repeat domain 45)
- WIPI1 (WD repeat domain, phosphoinositide interacting 1)
- WSB1 (WD repeat and SOCS box containing 1)
- YPEL5 (yippee like 5)
- ZBTB18 (zinc finger and BTB domain containing 18)
- ZFP36 (ZFP36 zinc finger CCCH-type)
- ZNF91 (zinc finger protein 91)
- ZSCAN18 (zinc finger and SCAN domain containing 18)

Decreased expression (64):
AK1, ANPEP, ASF1B, ATAD2, BIRC5, CCNA2, CDC25A, CDC6, CDK1, CENPN, CSE1L, DMD, DNM1L, DSCC1, DTL, EFEMP1, EIF1AX, EIF5, ESPL1, FABP5, FABP7, FANCI, FEN1, GINS1, GINS2,
KRT17, LIG1, MAD2L1, MCM10, MCM2, MCM4, MCM5, MELK, MYBL1, MYBL2, MYCBP, NCAPD3, NCAPH, PBK, PCLAF, PCNA, PLK1, POLE2, PPIF, PRC1, RAD54B, RBBP7, RFC3, RRM1, RRM2,
SMC2, SPARC, SPC25, SPDL1, STMN1, SUV39H1, TACC3, TOP2A, TPX2, TRIP13, TYMS, UBE2C, VRK1, ZWINT
